Organism: Homo sapiens
Source: Enrichr library LINCS L1000 Chem Pert
Set type: genes differentially expressed after treatment with a drug or compound
Resource: https://clue.io/

Up-regulated or higher (114):
AASS ADCY2 ADH5 AKAP8L AKR1B1 APOE AQP1 ARHGAP33 ARHGAP35 ASPN ATP11A BAP1 BCR BRD3OS BSPRY C11orf71 C5 CACNA1B CALM3 CCDC30 CCDC59 CCL25 CD40 CD44 CD80
CDC40 CDHR1 CEP76 CNTN1 COMMD8 COQ8A CORO1A CTTN CYLD DDX4 DERA DICER1 DMWD DTNA EDEM3 ELAC2 EN1 ERG ERLIN1 ESR1 ETV2 FAM149B1 FOXC2 G6PC2 GMPPA
GRTP1 HAUS5 HAVCR1 HEBP1 HEMK1 HLF HLTF HMBS HNF4A HNF4G HOMER2 HSP90B1 HSPH1 IGHM ITGB2 ITGBL1 ITIH4 JPT2 KDM4A KIF5C KLHL26 LAP3 LARP1 LOX LOXL1
MARS1 MELK MOG NABP1 NPR1 NREP NSDHL NUDT7 OR10H2 OR10J1 P2RY13 PAX8 PCLAF PHGDH PKP3 PRCP PSMA2 PTK2B PTMA PTPRF RBM15B SH3BP5 SLC14A2 SMC1A STK38
SYNGR3 TAF4 TBC1D1 TCP10L3 TJAP1 TOMM70 TRPV6 UBQLN2 ZNF329 ZNF586 ZNF821 ZNF83 ZNF862 ZNF91

Down-regulated or lower (72):
ABCC6, ACAT2, ACVR1B, ADAR, ADO, AMOT, AP3S2, AQP1, ASB1, ASCL1, ASS1, ATP5PO, ATP9A, ATXN10, BBIP1, BBS10, BBS7, BCL7A, CACNB1, CALR, CAMLG, CCR4, CD164, CD86, CDK5RAP3,
CENPN, CHL1, CIB2, CLUL1, COL1A1, COPB2, CRYBB1, CTNNA1, CYFIP2, DAAM2, DAXX, DRAP1, DRD1, DUSP3, DYNLL1, EBP, EGFR, EPX, ETF1, GFAP, GFI1B, GNPAT, GTF2E2, H2BC8, HESX1,
HLA-DMA, ICAM3, IL16, KDSR, LSR, MTCL1, NALF2, NRSN2, NRTN, OLFML2B, PIGF, PLEKHH3, RPN1, SATB1, SKIC2, SPAG7, STAT5B, SUGCT, TIMM17B, TPD52L2, WDR26, XK

Gene set: CPC013 HEPG2 6H-BRD-K06765193-10.0
